Organism: Homo sapiens
Source: BioGRID ORCS
Library: Human CRISPR Library v.1.1 (CRISPRn, knockout, Cas9)
Format: Pool, negative selection
Genes scored: 17995
Analysis: BAGEL
Hit criterion: Score.1 (Bayes Factor) > 0.0
Study: Behan FM (2019), PMID 30971826

Hits (1275):
DHFR, PSMB6, PHB2, SNRPG, RPS4X, DENR, RBMX, TCP1, RPL30, LSM5, SRP54, SRP19, SPC25, SNRPF, SNRPE, SNRPD3, SMU1, SKAP2, SF3B6, RRM1, RPL34, RPL31, RPL26, RPL18A, RGPD6,
RAN, PUF60, PSMB3, PSMA6, PSMA3, PRPF38A, POLR2B, POLR2A, PLK1, PCNA, NPIPA5, SNU13, NEDD1, MED11, KRAS, HSPA8, HMGCS1, H2BC15, H2BC9, H2BC7, GINS2, GINS1, DARS1, COPB1, CDC27,
BCL2L2-PABPN1, BANF1, ATP6V0D1, ATP6V0C, UBL5, RPA3, SF3B3, NUP160, RPS28, THOC2, SARS1, ORC6, RPS20, UBE2I, RBM14, RPL21, RPS11, PPWD1, HNRNPK, RPL13, PSMC3, PRPF19, RPS12, RPL8, ERH,
RPL11, ZNG1C, DTL, YARS1, SF3B5, RPS19, CCT3, SRBD1, AURKB, SACM1L, CHMP2A, SNRPA1, RPS23, RPS7, CDK1, NARS1, POLD1, RPL5, SPC24, XAB2, SS18L2, MAT2A, EIF1AX, NUDT21, ALYREF,
ISCU, DHDDS, WDR33, POLR3A, MED6, KAT8, WEE1, EIF4A3, COPB2, BCL2L1, RPLP1, RPL37A, RPS3, GPN2, PSMD11, VCP, PAFAH1B1, UXT, CCT6A, CKAP5, QARS1, RPS15, SRSF3, RPL15, RPL27A,
HSPA9, RPL23, CPSF3, ABCE1, SUPT16H, MAD2L1, CENPM, PRPF31, RPS8, RPL6, H2BC3, KIF23, DHX15, PSMA7, EEF2, VPS28, RPA1, CAPZB, CSE1L, LSM3, SNAP23, SKP1, DYNC1I2, RAD51, KIF11,
NSF, CENPC, MCM7, TSG101, RCC1, NOP58, BCAS2, HINFP, ACTL6A, SNRNP25, HAUS1, HSPE1, RPL19, RPAP1, CCT8, ANAPC10, USP39, CPSF2, RBM39, KIF18A, POLR2H, NAPA, POLR2F, POLR2C, RPL32,
FAU, BRF2, TOP2A, CRNKL1, PSMD6, BUB3, CHEK1, NSA2, TUBG1, TTC1, SEM1, CENPN, CDC7, DDX56, IARS1, CDK9, INTS9, SMC4, YRDC, CDC20, PRPF8, PSMC2, SSU72, DDB1, CDT1,
MED20, SNRPD2, SEH1L, ATP6V1C1, RPL3, RPS15A, ESPL1, RPL36, TONSL, RPL18, CLP1, TRAPPC3, SF1, MCM3AP, SBDS, METTL16, CHORDC1, LTO1, SEC13, PSMC4, EFL1, FAM86B1, POLR2K, RPS14, RANGAP1,
PSMB2, ZRSR2, CFLAR, CTDP1, NUP85, NAA38, MAK16, POLR2G, TRAPPC1, LCE1E, EIF2B2, RPS21, RBBP5, THOC5, LSM7, UBA52, ATP2A2, MED28, POLR1F, SRSF2, RUVBL2, TUT1, SNRPD1, DTYMK, PKMYT1,
PPP2CA, NUTF2, RPL17, RBX1, ECD, PSMA5, COPS5, PRELID1, GGPS1, TRAPPC8, PPIL2, PHB1, SNRNP200, PSMD12, TOP3A, NIFK, CENPK, EIF2B4, NUP88, EIF2B5, DDX39B, CARS1, EIF4E, SYMPK, CDC16,
TTC27, LARS1, CCNK, RPL22, CDC37, BUD31, EIF2B3, CTPS1, PRELID3B, CHAF1A, TSR2, SF3A3, CDC23, GTF2A2, SRSF1, DAD1, TXNL4B, PSMD3, RPL23A, RBM5, MTBP, CDC45, ARIH1, HNRNPL, KRTAP9-4,
CSTF3, HAUS3, LSM4, TICRR, ARL2, SNW1, NUP133, RPL12, BIRC5, NUBP1, GTF2B, RPL24, PLRG1, SNAPC1, PSMC6, URI1, CFL1, NCBP1, SSX4, RGPD2, GINS4, RPL7, ACTR2, RPF2, SNRNP27,
SART3, ATP6V1E1, RPL36A, WDR43, THOC7, IPO13, PDCD7, SCFD1, VIRMA, SRSF7, INCENP, U2AF1, RBBP6, SAP30BP, DYNLRB1, POLR2E, MFAP1, NCBP2, RPS5, GTPBP4, RFC2, ZWINT, PHGR1, RACGAP1, DUT,
PMF1-BGLAP, DBF4, AHCTF1, ZNF705D, VPS25, FBXO5, CNOT3, UPF2, SF3B4, RFC5, PSMB1, SF3A1, RPL13A, DEFB114, RPS18, RPS6, YJU2, ATP6V1F, CHAF1B, CCT2, RPAP2, POLR3B, RACK1, TXNL4A, PPAN,
PSMB4, KARS1, CDC5L, TPR, RAD17, ZNHIT2, CDC73, USP5, COPA, PSMD14, ZNF730, NCAPG, KRTAP9-6, NAA15, EFTUD2, CDC123, DDX47, RPL7A, NUP205, AP2S1, TMTC3, CCT4, RPL14, RPL10A, RGS13,
GPN1, EIF3D, PMPCB, TUBGCP4, MYC, RPS13, RBBP4, NRF1, NEDD8, COPS8, MT1H, XPO1, CDC6, SHOC2, NUP155, PSMB7, AP2M1, KLF5, NDC80, EIF3I, TYMS, INTS11, METTL14, RPS24, POLR2L,
WARS1, EIF4A1, ERCC3, EIF3A, PHF5A, SLU7, GTF2F2, MDN1, PPP2R1A, KPNB1, MIS12, RRM2, AFG3L2, CPSF6, KRTAP4-11, U2AF2, PSMA2, UTP15, NUP93, GRB2, PGAM4, ALG2, FTH1, PRMT1, MPHOSPH10,
UBA1, CENPE, RPSA, H2AC14, COPE, HMGN5, MCM2, POLD3, VDAC1, MVD, ACTR10, EEF1A1, RABGGTB, ATP6V1B2, FDX2, MED22, RAD1, PSMD2, UFD1, MARS1, POLR2I, RPL38, LCE2B, LCE2A, WDR7,
DHX16, PFDN2, CMPK1, TANGO6, XRCC6, ORC1, PTMA, DMAP1, EFR3A, RBM22, NUDC, PRPF18, PSMA1, SMC3, ANAPC1, TRAPPC2, UBB, SRCAP, NUP98, EPRS1, HAUS5, RPS9, HJURP, OGT, EIF3F,
CCT7, XRN2, TRMT112, MMS22L, PYROXD1, RIC1, TARS1, PCID2, IGBP1, PMF1, PSMC5, MCM6, PPP1R15B, PMPCA, ZBTB35, COPS6, ATP1A1, TNPO3, RRN3, YEATS4, PPP1R8, CDC26, CENPW, CTCF, MED31,
SNRNP35, GSPT1, GML, PSMG4, YKT6, AARS1, KANSL1, NSL1, SPDL1, ANGPTL3, ARCN1, TXN, RNMT, PCBP1, GNL2, AQR, CLSPN, NUP214, INTS4, RAD21, KCMF1, ZNF407, MAP3K2, POLR2D, CCNC,
OPA1, RPLP0, HAUS8, HEATR1, RFC3, ANAPC2, HGF, THOC1, DDOST, SLC9B1, DNM2, KIN, EIF2S3, PRIM1, MED18, MED4, ESS2, DDX10, RHOQ, NPLOC4, RTF2, PPIL4, RAC1, USPL1, IFITM3,
UBTF, ANKLE2, NUF2, GRPEL1, SPCS3, NAMPT, EIF3B, ADSS2, HSP90B1, WTAP, WDR70, KMT2D, SMC6, POLE2, H2BC11, RABL2A, H2BC4, LTV1, PRPF38B, ADSL, RBM17, SF3A2, NPAT, SDE2, GOLGA8M,
CENPU, RBM8A, PDCL2, PRPF40A, PPP1R12A, EIF5A, POLR3F, COPZ1, ZCCHC9, 729574, POLA2, CDK11A, NOP56, FARSB, GTF2E2, MASTL, NIP7, MTREX, ASH2L, SBNO1, SNAPC4, BORA, FTSJ3, BMI1, ARHGEF35,
PPP1R10, LYRM4, MOB4, TVP23C, H2AC16, NOP16, CHERP, RPL7L1, LEMD2, GARS1, KIF14, CCT5, ST3GAL6, ACTB, PNPT1, HIGD1A, ARPC4, RAF1, ATP6V1G1, UTP4, SDAD1, PCYT1A, ZNG1A, SMG6, COPS4,
YAE1, HNRNPC, AZI2, RPL28, UGT1A6, TERF1, TTK, IK, SOD1, RPL4, RFC4, BUD23, EIF5B, INTS7, DEFB129, STK3, MAGOH, RPA2, RTL8A, RAB28, ETF1, TFIP11, CTAG1A, CLNS1A, RSL24D1,
AMY1B, MCM5, MED30, TUBA1B, SNF8, SMARCA5, SSRP1, PLK4, POP5, ELAC2, EIF2S1, DHX9, POLR1B, CHMP3, TSLIG1, GBF1, GNL3, TUBA1C, CUL3, PPP1CB, DDX20, ZNF85, DHX8, EMC7, ATR,
EXOSC6, TUBGCP3, AKIRIN2, CLTC, C8orf44, BRF1, ELP2, NRBP1, PHAX, TBC1D3F, LIMS4, ZFP14, MTRF1, DEFB4A, H2BC13, CFAP298, ATXN10, WDR12, CIAO3, CT45A5, CHKA, ATP5F1A, TRAPPC5, RPAIN, PNO1,
USP17L5, SEC61A1, RPS16, SPMIP10, H2BC8, CMC1, ZNF207, POLR3C, PISD, KRTAP5-10, EIF3CL, GTF3C2, WBP11, PPP1R11, CRIPTO, DDX59, CHMP6, CCND1, SEC61G, CPSF4, ILF3, SNRPB, DSN1, KCTD10, TOP1,
H2AC15, TOMM22, ARMC7, SRP9, COPG1, LSM6, DMRTC1, AK9, KANSL2, MCM4, ERCC2, SENP6, PIK3CA, EGFR, NCAPD2, TIMM9, CHD4, RRS1, CENPA, ANAPC11, TUBB, GTF2F1, SREK1, IMP3, POLR1C,
POLR3K, DHX37, GTF2E1, VMP1, RNPC3, SPANXA2, ELP3, PTPN11, PRAMEF11, RBM25, AKR1B15, GMPPB, CAD, NVL, COX7C, PES1, VPS16, DDX49, DBR1, ZBTB17, MED27, CWC22, RPRD1B, LSM11, CD86,
SCD, GTF2H2C, DDX18, QRSL1, PFDN6, RPL27, DIMT1, ALDOA, CENATAC, GOLGA6A, MED17, TOPBP1, MRPL47, PSMA4, FAM177B, MAX, GSAP, CSNK2B, IL7, VMA22, FARSA, DNAAF10, ARHGAP11A, FASN, HNRNPA1L2,
AFG2A, CCNH, EIF1, RPS27A, DYNC1H1, LIN28B, KPNA4, NOC2L, PABPN1, NASP, DNAJC17, CDCA8, MRPL27, BOLA3, TTI2, FERMT1, POTEJ, DDX23, TSR1, BTAF1, ACTR8, XRCC5, VPS53, CEP104, GMPS,
PGD, PTRH2, NCKAP1, TOMM40, CDKL4, ZPR1, DCTN5, UPF1, KRTAP5-6, ATP6V1D, ACAP2, ZNF267, IER3IP1, SFR1, STN1, ARPC1A, PSMG3, DDX54, DSTN, ATP6V1H, CRCP, WDR77, PPP4C, PSMG1, DPM1,
EIF3C, RUVBL1, PAM16, TRIM49D1, INTS2, H3-4, RIMKLB, F8A3, GEMIN5, ZNF83, DNAJC16, NOL10, EXOSC3, ZC3H8, RASSF3, LETM1, CCDC152, PSMD4, MFN2, IFNL2, GTF3C4, SNRNP70, ELP5, CCDC59, LIN9,
FDPS, SLC39A7, CTAG1B, DEFB125, CHCHD4, RBM48, RPS2, SUPT6H, THAP5, CCAR1, ANAPC4, TUBGCP6, SYS1, PWP2, THOC3, ABCF1, SMC2, WFDC13, MED7, DPY19L4, HEPN1, FAM50A, RSL1D1, TCERG1, EMC3,
GTF3C1, KDM5C, NDUFB9, KXD1, DDX52, KDELR3, ZNF345, LETMD1, PDPK1, CRKL, TAF12, METTL15, PREPL, DCTN4, RNF128, RIOK2, RAB10, ALG1L1P, C1GALT1C1, GNAQ, DHX38, ATP5PB, TAF1C, RPL35A, SREK1IP1,
GKAP1, UQCRQ, HIRA, NBAS, PDRG1, ZNF221, URM1, SF3B2, RNGTT, VPS4B, PFAS, H2AC17, ATP6AP1, MTAP, STXBP4, PHF20, NUP54, FAR2, ILF2, PRCC, MZT1, MT1E, PPP1R7, IL18, TRAF7,
CTDSPL2, NAPG, GTF3C3, PRC1, ELP4, GPS1, DEFB106B, CDK4, BAZ1B, MEPCE, CCNT2, MUC20, GUK1, DDX42, GLRX5, PALS2, RCL1, UBXN2B, RPS25, TUBGCP2, PGGT1B, TFRC, DEFB123, PSMD1, SOD2,
CACTIN, POM121C, DPAGT1, SERP1, ISCA1, SDHB, NUDT4, CNOT9, APOBEC4, NFYC, MTA3, VCY, ZNF486, ANAPC5, ZNF569, LAS1L, RBMXL1, GET1, POLE, EP400, SEC24B, TAX1BP1, SUZ12, HSBP1, GET3,
SRC, RPS10, ANKRD36, ATP6V0B, TARDBP, CIAO2A, U2SURP, RARS1, YTHDC1, ALG11, SMAGP, MBTPS1, NDUFA1, KRR1, TMSB15A, SYCP3, FAM32A, TUBGCP5, DNAJC9, IFNA13, GTF2A1, ARHGAP42, UBE2N, ARL5A, SNAPC2,
SAMD9L, EXTL2, PFN1, TDP2, PRPF4, HEMGN, ACOT9, SLC35B1, CFAP20, GLUL, PREB, POLD2, ILK, HMGCR, TTI1, RPL35, C1D, DDX46, EIF3G, TIMM44, ELP1, NFS1, TRNT1, PIK3R4, ISG20L2,
RHEB, DYNLL1, NDOR1, CIAPIN1, NAT10, MICOS10, PPP1R13B, RCN2, TCF7L2, ZBTB11, PMS1, RBBP8, CYCS, LIMS3, TAF6, CCNA2, ELOC, UBA6, GTF2IRD2, H2BC5, PSMC1, STX18, LIN52, PRDX3, RAB6A,
TCEAL7, RRP12, LUC7L3, RFK, SNX13, RAD9A, UBAP1, PSMD7, SMS, TCEAL9, TP53RK, HSF2, CS, SART1, CDS2, SAP18, PPP4R2, TIMMDC1, H3C1, RINT1, ENY2, UBE2C, LIAS, RASA4, PTPN20,
GAGE12H, H3C13, FKBP3, CDK8, LCA5L, NEFM, NDUFA8, UCHL5, GK, RAP1A, RNF4, FBL, AGR3, MNAT1, NOP53, CPSF1, PCDHB14, RAMAC, COX7B, MCM10, SMAD4, SUGP1, NUP107, 9142, NOL6,
TCP11X2, TBCD, C1orf87, SLTM, NUFIP2, FADD, STXBP3, SPOUT1, ATP5F1D, PIGB, MED10, LIPT1, TAF1B, WDR25, EXOSC7, PCF11, SMNDC1, PCBP2, MGAT4A, MTHFD2L, ABCA6, USP37, ATP5PD, ZNF461, BCCIP,
BYSL, ZNF235, H2AX, NPM1, EOLA2, KRTAP9-8, MRPS21, ZNF519, RRAGC, UTP20, ELOVL4, SNAPC3, ATL2, SYF2, TBL1XR1, TOM1L2, TMED10, HNF4A, DDX1, WDR75, ZNF844, RNASEK, WDR5, MED23, UGT1A9,
F9, SDHC, YY1, NAA10, PDHB, TGS1, AP3S1, GFM1, HYOU1, MCMDC2, SRSF10, KRTAP5-11, KRTAP4-2, KRTAP21-1, PELP1, ALG14, PRKAR2A, CETN3, CHAC2, SMG5, UTP11, CCDC102B, RPAP3, BRIX1, NDUFB3,
MCM3, NSMCE2, NRDE2, STIL, GOSR2, RRP9, NXF2, BRMS1L, NEK2, SKA3, HNF1A, DEFB103B, LYRM2, NCAPH, MTA2, NDUFA9, MCRS1, EXOSC9, C4BPB, ZNF716, GTF2H4, SRPRA, N4BP2, ART3, C1orf146,
RIOK1, DR1, DEFA4, ATP5MG, IPMK, RAP1B, SRP68, ARPP19, NFYB, HMMR, COMMD8, TRRAP, NACA, PRPF3, SGO1, COPS2, TIMELESS, HAUS6, MPP7, KCNH7, TPT1, FAAP24, CCDC90B, CNOT7, WDR48

Screen: Cell-essential genes in RCM-1
Genes with a Scaled Bayesian Factor (BF) greater than 0 were identified as fitness genes (hits) for this cell line in this CRISPR screen. The modified BAGEL analysis computed gene-level BFs by the sgRNAs by averaging them instead of summing them. A 5% FDR threshold was used.
Cells: RCM-1 (Colonic Cancer Cell Line)
Setup: Timecourse, 14 Days
Phenotype: cell proliferation
